Organism: Homo sapiens
Source: Enrichr library RNAseq Automatic GEO Signatures Human
Set type: genes differentially expressed between conditions of a GEO RNA-seq study

Up-regulated or higher (250):
ABCA1, ADGRG1, ADM, AEN, AFF4, AGFG1, AKIRIN1, ALAS1, AP1AR, ARHGEF2, ARL4D, ARRDC3, ASNS, ASPH, ATF3, ATMIN, AURKA, BAG3, BIRC2, BRD2, BZW1, C9orf72, CAPRIN2, CASP4, CBL,
CCPG1, CD44, CDC42BPA, CDCP1, CEP170, CHAC1, CHD1, CHORDC1, CLDN1, CLMP, CNST, CSGALNACT2, CSRNP2, CTH, CTSL, CXCL8, CYLD, DCUN1D3, DDHD1, DDIT4, DEDD2, DHX29, DNAJB1, DNMBP, DNTTIP2,
DUSP1, DUSP4, DUSP5, DUSP6, E2F7, EAF1, EIF4EBP1, EIF5A2, ELK3, ELL2, ENTPD7, EPAS1, ERN1, ERRFI1, ETV3, ETV5, FBXO28, FBXO30, FBXO45, FGF5, FMNL2, FOS, FOSL1, FOXD1, FZD8,
GAN, GARS1, GCLC, GCLM, GFPT1, GLRX, GPAT3, HBEGF, HERPUD1, HK2, HMGA2, HMOX1, HSP90AA1, HSPA13, HSPA1A, HSPA1B, HSPA6, HSPA9, HSPB8, HSPH1, ID1, IER2, IER3, IFIT2, IFIT3,
IL13RA2, INTS6, IRAK2, ITGA6, ITPRIP, JMJD6, JUN, KBTBD8, KCMF1, KDM5B, KDM6B, KDM7A, KIF21A, KLF10, KLHL21, KPNA1, KRTAP2-3, LIG4, LINC02693, LRP12, MAFG, MAP1LC3B, MAST4, MCL1, MCTP1,
ME1, MED10, MMP1, MMP14, MT1X, MT2A, MTHFD2, MXD1, NAMPT, NAV3, NCEH1, NCOA7, NEDD4L, NQO1, NRIP3, NRP1, NT5E, NXF1, ODC1, OSGIN1, PALM2AKAP2, PAPPA2, PELO, PFKFB3, PHLDA1,
PID1, PITHD1, PLAUR, PLCXD2, PLEKHB2, PLIN2, PMAIP1, PNP, POLR3A, POPDC3, PPARD, PPFIBP1, PPP1R15A, PPP1R15B, PPP1R3C, PRNP, PSAT1, PTER, PTX3, RASSF8, RBM22, RGMB, RGPD6, RIOK2, RIPK2,
RND3, RNF24, RNF6, RRN3, RSL24D1, SAT1, SEL1L3, SEPHS2, SERTAD1, SESN2, SGPL1, SH2B3, SH3BP5L, SLC2A3, SLC30A1, SLC39A14, SLC3A2, SLC6A6, SLC7A11, SLC9A1, SLFN5, SMTN, SMURF2, SPRY4, SPSB1,
SPTY2D1, SQSTM1, SRFBP1, SRXN1, ST3GAL1, ST6GALNAC3, STC2, STK17A, TCEA1, TERF2IP, TET3, TFPI2, TGFA, TIPARP, TMEM154, TNKS2, TP53BP2, TPBG, TRAF1, TRIB1, TRIM16, TRIM16L, TRIM35, TSC22D1, TTC4,
TUBA1C, TXLNG, TXNIP, TXNRD1, UBALD2, UBASH3B, UBC, UBR4, UPP1, USP38, UTP3, VEGFA, VLDLR, WDFY2, WDR26, WDR43, XBP1, ZBTB10, ZCCHC2, ZEB1, ZFAND2A, ZNF281, ZNF672, ZNF697, ZSWIM6

Down-regulated or lower (250):
ABCB5, ABHD12, ACAT2, ACTG1, ADAMTS5, AKR1B1, ALDH1A3, ALDH1B1, ALDH3B1, AMPH, ANGPTL2, ANXA8, AP1M2, APEX1, ARHGEF3, ARSI, ASIC2, ATAD2, ATP1B1, ATP8B1, BEX1, BMP4, BMPER, C1QTNF5, C3,
C4BPB, CA9, CADM4, CARHSP1, CARNS1, CCBE1, CCDC80, CDC6, CDCA7, CDH11, CDK18, CDT1, CHAF1B, CHRDL1, CLSTN2, CNN3, COL11A1, COL12A1, COL4A1, COL4A3, COL4A4, COL8A1, COLGALT1, CRB2, CRIM1,
CTSH, CYP24A1, CYP51A1, CYTH3, DAAM2, DCPS, DHCR24, DHCR7, DHFR, DIO2, DKK1, DOCK2, DPYSL2, DSN1, DTYMK, DUT, E2F1, E2F2, EBP, EPS8L2, EXT1, F2R, F3, FADS2, FAM111A,
FAM111B, FAT3, FAT4, FBN1, FBXO32, FDFT1, FDPS, FGD4, FGF1, FILIP1L, FN1, FSTL1, FSTL3, FZD1, FZD2, FZD4, GAS7, GINS2, GPNMB, GPRC5B, GPX1, GRIN2A, H1-0, HELLS, HIBADH,
HMGB2, HMGCR, HMGCS1, HSD17B2, HSD17B7, IDH2, IDI1, IGFL1P1, IL18, IL1RN, IL7R, IMPDH2, INSIG1, INSR, ITGB4, ITGB8, JPH2, KANK2, KLF9, KLHL4, KRT33B, KRT7, KRT80, LAMA3, LBH,
LDLR, LIG1, LMNB1, LRATD2, LRRC1, LRRC2, LRRC45, LRRK1, LRRN1, LSS, MAMDC2, MATN2, MCM2, MCM3, MCM4, MCM5, MCM6, MCM7, ME3, MMAB, MMP15, MMP24, MSMO1, MTHFD1, MVD,
MVK, MYL9, MYLK, MYO19, MYO7A, MYOF, MYRF, NEBL, NEK6, NEXN, NPPB, NR3C2, NREP, NRXN3, NUP210, OPN3, OR10Y1P, OXTR, PAQR4, PARD3B, PBX3, PCDH7, PCLO, PCNA, PDGFRB,
PGM5, PINK1, PLCB4, PLCE1, PLEKHA7, PLXDC2, PNPLA3, PORCN, PPL, PPME1, PRSS23, PSG4, PTGIS, PTMA, PTPRB, PTPRM, PYROXD1, RARRES2, REC8, RHOBTB1, RHOJ, RP1-152L7.5, SELENOH, SELENOW, SERPINB7,
SHMT1, SHROOM3, SLC16A12, SLC16A3, SLC37A4, SLC39A10, SORL1, SORT1, SPC24, SPNS2, SQLE, SREBF2, ST3GAL4, STARD4, SYNE2, SYNPO, TAGLN, TCF19, TENM4, TGFB1I1, TGFB2, THBS1, TIMP2, TIMP3, TK1,
TM4SF1, TM4SF18, TMEM109, TMEM178B, TMEM37, TMEM97, TNFRSF19, TP53, TPCN1, TPM1, TPRN, TRIM58, TRIP6, TRNP1, TSC22D3, TSPAN9, TYMS, UACA, UCP2, UHRF1, UNC13D, UNG, VGLL3, WDR76, ZNF367

Gene list: Profiling Control Naio3-Treated Rpe GSE142591 1
Study: GSE142591
